# BRD-K27616003

Organism: Homo sapiens
Source: Harmonizome dataset LINCS L1000 CMAP Chemical Perturbation Consensus Signatures
Set type: small molecule perturbation
Association: gene-small molecule associations by differential expression of gene following small molecule perturbation
Measurement: gene expression by L1000 assay

Increased expression (212):
ZBED5, COL7A1, CLK2, STX4, TMCO6, SPG7, DLG3, KANK2, GSE1, DNMT1, TRIM27, GGA3, BMP1, TRIM44, DUSP4, INTS5, NUMA1, LY75, DDX23, EDC4, CBX5, INPPL1, NOTCH2, DPY19L2P2, PKM,
SYNRG, UBE2Z, MBD4, TSC2, CBX1, RGL2, NEMF, TMEM43, PBX1, NF1, MCM3, LMF1, PRAME, LAMA5, KCND3, ANO1, MAGEF1, FAT1, RBPJ, DKC1, LRP5L, TCIRG1, CUL4A, PDHA1, FADD,
GORASP1, ABCG1, NFE2L3, SSRP1, NBPF10, HGSNAT, CHD4, IKBKB, ASPH, SNX13, PPP1R9A, MXRA5, GSDMB, REPIN1, C2CD3, ZNF783, GGA2, PATJ, PRSS21, SMARCC2, IFI16, DGS2, SETD1B, DDB1, SON,
ZNF248, DOCK9, ACIN1, ADNP, OXSR1, ZNF767P, BAZ1B, ILF3, NASP, EMSY, GABBR1, ESYT1, SLC20A2, DDX17, LBH, ELK4, CHERP, ARID1A, FAM20B, LOC155060, U2SURP, MYO10, AHCYL1, NSUN5P1, FGFR1,
PTPN12, BTN2A1, CTSB, NFS1, SCARA3, PXN, NSUN5, USP10, FEM1B, TSPOAP1, EIF2B5, ANP32A, ZNF133, SDR39U1, EML3, HARS2, MEAK7, ZNF282, WEE1, FHIP2B, SF3B2, CPSF7, POLR1HASP, SLC11A2, PA2G4,
TERF2, SETBP1, TNC, RRM1, AHNAK, TJP1, GEMIN4, CUL7, USP47, NPHP4, AZF1, RCOR1, PHC1, TNS2, GDI2, RPA1, ARMCX2, INSL4, WDR59, FAM50B, EHD1, RBFOX2, CSAD, CYP2A6, TRIM21,
MAP3K6, PEX11A, CYBC1, LRCH3, WDR6, IL4R, FXYD5, KIAA0319, EXOSC7, TAS2R14, TAAR2, TUG1, DLG5, PHF3, NPEPPS, MITF, LASP1, SCD5, FNBP4, PHF10, TSC22D1, RABEP1, ZNF180, CCNT2, LMO7,
ANKRD6, CEP250, HDAC9, RARS1, ZNF287, JADE1, ACSM3, AP1G2, PNN, MED1, XPO6, IFNA4, NCOA6, ZNF302, TNFRSF1A, BACE1, SZT2, IFNA16, PTPRF, EPHA2, NSUN7, TNPO3, ORAI3, BRD7, MAGI2,
PPP1R8, POLR1C, NEIL1, KCNN4, ACTN4, PRR14L, LDOC1, CCNO, TMEM248, BUB1B, MED23, DHX16

Decreased expression (260):
LST1, ABHD8, UROS, SNTG2, GPR135, AIF1, HEYL, ATOH1, CALY, BNIP1, TSLIG2, ATP1A3, MTRF1, MMP17, BRSK2, SOX21, HOXC8, TBX10, ICAM4, CRADD, ANGPT4, ACP1, KRT9, PHKG1, CSF3,
GET3, TMEM160, ERP44, EBF2, PRKAA1, KCNQ2, COX5B, FGF21, TH, SCNN1D, MAPK8IP2, NKX2-8, BAG3, NAA16, CHD1, BOK, GTF3A, GJD2, SMIM7, ACOT8, MAFK, KLK15, KLK14, PLA2G10, GLRA2,
PYY2, CHPT1, IL36RN, NMRK2, OR2H2, ARR3, CENPO, C22orf31, IGF2-AS, PSPH, KLK12, TULP1, ASIP, PYY, NR1D2, RAB40AL, PRRG3, GPR32, RXFP3, HP1BP3, AURKC, NTN1, CLPB, GPC4, MOB3B,
SOX3, NDUFA3, CHPF, FNDC8, DNAH17, PKD2L1, BTN2A3P, VAMP5, CRYBB2, ITPKA, JAM2, CCDC88C, CLCN1, RFX2, BTNL8, ZNF271P, IFI27, CDK6, GNRH2, DRD4, NPHS1, KCMF1, BCAS3, KCNS1, IFI6,
USPL1, ARK2N, CTRC, NAT8B, AVP, DNAJB4, NEFM, TNNI1, TMEM38B, PHAF1, PRPH, AP3S1, JMJD6, MYH6, PPY, NOVA2, COX7A2L, IZUMO4, SLC6A14, RBMXL2, FAM162A, GPN3, PARPBP, PPP1R15A, GPR50,
GRM2, PSORS1C2, SOX2, SULT4A1, PRR34, MAP2, EAF2, LHX5, GUK1, RPIA, ATF4, CPNE6, PKIA, ANKRD2, DNAJB1, SCNM1, XPO4, TIMM44, UCN, PRKCG, MCUR1, GEMIN7, DCAKD, HOXA6, CCDC59,
PDPN, ACSM1, RPS14P3, CAPN9, SKA1, HUS1, IL33R, LLGL1, LSM7, GATC, MVK, HRH2, ALLC, RPL3L, ARPC3, FKBP1B, SNX24, SLC6A13, ISCU, NDRG4, NEURL1, UQCR11, FER, ACTL7A, PPP6C,
SNRPD2, ZSCAN5A, NPAS1, SIGLEC5, SRY, TOM1L2, PYGM, LYL1, ICAM2, MYL11, UGT2A3, GP9, PCBP3, CCDC70, SYT5, ISG15, HAND2, FANCC, UBB, MYCT1, NECAB2, DDN, NHEJ1, UBE2M, KCNK12,
SPINK2, SNN, APOBEC2, LY86, FGF6, GPR173, ACKR2, FLRT2, MATN3, ATP2B3, SSR4, HS1BP3, LIN7A, ROBO4, MAL, HSPA6, PRM1, GOLT1B, KCNMB4, VWA7, PIN1P1, PIAS2, GREB1L, LILRA2, COPE,
FRZB, LY96, PAX3, GLRX5, DDC, ACTN3, SH3BGR, SLC26A1, ST7L, TNP1, GRAP, ZBTB7C, PGF, MADCAM1, MOAP1, LSM4, HEXB, CEBPG, CBX2, ELP5, CRYAA, USP32, SAP30L, RMDN1, PITX3,
IBA57, PAQR3, SLC22A11, RPL36, SPINK1, DBH, JTB, GDF2, MYF6, TUBD1
